# CPC014 MCF7 6H-BRD-K39944607-10.0

Organism: Homo sapiens
Source: Enrichr library LINCS L1000 Chem Pert
Set type: genes differentially expressed after treatment with a drug or compound
Resource: https://clue.io/

Up-regulated or higher (8):
ABI2, ATP6V0C, CCL11, GNG5, AKR1C1, WASHC4, KCNQ2, ACOX3

Down-regulated or lower (10):
- ACHE (acetylcholinesterase (Yt blood group))
- AGK (acylglycerol kinase)
- ATP2A3 (ATPase sarcoplasmic/endoplasmic reticulum Ca2+ transporting 3)
- ATP2C1 (ATPase secretory pathway Ca2+ transporting 1)
- BZW1 (basic leucine zipper and W2 domains 1)
- CNDP2 (carnosine dipeptidase 2)
- CREBL2 (cAMP responsive element binding protein like 2)
- ERAP1 (endoplasmic reticulum aminopeptidase 1)
- FKBP4 (FKBP prolyl isomerase 4)
- PGRMC1 (progesterone receptor membrane component 1)
